Organism: Homo sapiens
Source: Enrichr library LINCS L1000 Chem Pert
Set type: genes differentially expressed after treatment with a drug or compound
Resource: https://clue.io/

Up-regulated or higher (73):
ABCA5, ACTG1, ADH5, AKR1B1, APOE, ARHGAP33, ARHGAP35, ARL4C, ASMTL, ASPH, ASRGL1, ATP11A, ATP2B1, ATP2C1, ATRX, BAHCC1, BATF, BCKDHB, BCLAF1, CA4, CARMIL1, CCL25, CD163, CDC40, CDH3,
CEP72, CLIP1, CLN5, CTSS, DDB2, DDIT4, DEFB1, EN1, FAIM, FAM149B1, GABRP, GUF1, HDAC6, HNRNPA3, HNRNPAB, HSPA1L, HTR2C, HTR5A, HUNK, HUS1, IGHM, INF2, INHBE, JPT2, JUN,
KAZN, KCNMA1, LIG3, LOX, MAGOHB, MLEC, MTCL1, NALF2, NR0B2, NR4A2, PGRMC1, PRDM5, PTMA, REEP5, RTN3, SH3BP5, TAF4, TBC1D1, TGFB2, UTP14A, VIPAS39, ZNF329, ZNF512B

Down-regulated or lower (68):
- BCAT2 (branched chain amino acid transaminase 2)
- PGRMC1 (progesterone receptor membrane component 1)
- HADHA (hydroxyacyl-CoA dehydrogenase trifunctional multienzyme complex subunit alpha)
- OR2W1 (olfactory receptor family 2 subfamily W member 1)
- ACAT1 (acetyl-CoA acetyltransferase 1)
- RFX5 (regulatory factor X5)
- SEC61A2 (SEC61 translocon subunit alpha 2)
- ATP6V1D (ATPase H+ transporting V1 subunit D)
- BEND5 (BEN domain containing 5)
- PFKL (phosphofructokinase, liver type)
- HPRT1 (hypoxanthine phosphoribosyltransferase 1)
- CHIC2 (cysteine rich hydrophobic domain 2)
- CASP3 (caspase 3)
- CALML4 (calmodulin like 4)
- DMAC2L (distal membrane arm assembly component 2 like)
- ARL1 (ARF like GTPase 1)
- STAT5B (signal transducer and activator of transcription 5B)
- DNAJC4 (DnaJ heat shock protein family (Hsp40) member C4)
- CALML5 (calmodulin like 5)
- GOLGA2 (golgin A2)
- CYP4B1 (cytochrome P450 family 4 subfamily B member 1)
- VAPB (VAMP associated protein B and C)
- EGFR (epidermal growth factor receptor)
- TLCD3A (TLC domain containing 3A)
- PAGR1 (PAXIP1 associated glutamate rich protein 1)
- CCKBR (cholecystokinin B receptor)
- IGHM (immunoglobulin heavy constant mu)
- FKBP4 (FKBP prolyl isomerase 4)
- CDC42 (cell division cycle 42)
- SNTB2 (syntrophin beta 2)
- IL6ST (interleukin 6 cytokine family signal transducer)
- FOXO4 (forkhead box O4)
- DEGS1 (delta 4-desaturase, sphingolipid 1)
- PIK3C2B (phosphatidylinositol-4-phosphate 3-kinase catalytic subunit type 2 beta)
- PLXNA1 (plexin A1)
- HEG1 (heart development protein with EGF like domains 1)
- BABAM2 (BRISC and BRCA1 A complex member 2)
- DYRK1A (dual specificity tyrosine phosphorylation regulated kinase 1A)
- HSPH1 (heat shock protein family H (Hsp110) member 1)
- ZNF586 (zinc finger protein 586)
- PRDX6 (peroxiredoxin 6)
- LIPA (lipase A, lysosomal acid type)
- ANXA11 (annexin A11)
- ATP8B4 (ATPase phospholipid transporting 8B4 (putative))
- ABCC6 (ATP binding cassette subfamily C member 6)
- NMT1 (N-myristoyltransferase 1)
- DSCR4 (Down syndrome critical region 4)
- SSTR3 (somatostatin receptor 3)
- OXA1L (OXA1L mitochondrial inner membrane insertase)
- FMO2 (flavin containing dimethylaniline monoxygenase 2)
- DDX17 (DEAD-box helicase 17)
- PSIP1 (PC4 and SRSF1 interacting protein 1)
- PTK2B (protein tyrosine kinase 2 beta)
- GGA2 (golgi associated, gamma adaptin ear containing, ARF binding protein 2)
- ASB1 (ankyrin repeat and SOCS box containing 1)
- HSPA13 (heat shock protein family A (Hsp70) member 13)
- IL1B (interleukin 1 beta)
- CLEC16A (C-type lectin domain containing 16A)
- ECHDC1 (ethylmalonyl-CoA decarboxylase 1)
- PUM2 (pumilio RNA binding family member 2)
- COA1 (cytochrome c oxidase assembly factor 1)
- PTPRA (protein tyrosine phosphatase receptor type A)
- TOP2A (DNA topoisomerase II alpha)
- NPEPL1 (aminopeptidase like 1)
- DSCC1 (DNA replication and sister chromatid cohesion 1)
- ICAM3 (intercellular adhesion molecule 3)
- JMJD6 (jumonji domain containing 6, arginine demethylase and lysine hydroxylase)
- GNAS (GNAS complex locus)

Gene list: CPC006 HEPG2 6H-dorsomorphin dihydrochloride-10.0
